Gene set: BRD-K88544581_CI 976_HT29_6.0_h_80.0_um
Species: Homo sapiens
Database: Harmonizome dataset LINCS L1000 CMAP Signatures of Differentially Expressed Genes for Small Molecules
Set type: small molecule perturbation
Association: gene-small molecule associations by differential expression of gene following small molecule perturbation
Measurement: gene expression by L1000 assay

Increased expression (12):
SQSTM1 SNHG32 AKR1C3 AKR1C2 SEL1L3 ALDH2 HMOX1 STC2 1060P11.3 CFD CDKN1C DDIT4

Decreased expression (6):
- DKK3 (dickkopf Wnt signaling pathway inhibitor 3)
- IVNS1ABP (influenza virus NS1A binding protein)
- MEIS2 (Meis homeobox 2)
- MUC16 (mucin 16, cell surface associated)
- PDZD2 (PDZ domain containing 2)
- TRIB2 (tribbles pseudokinase 2)
